Organism: Homo sapiens
Source: Enrichr library LINCS L1000 Chem Pert
Set type: genes differentially expressed after treatment with a drug or compound
Resource: https://clue.io/

Up-regulated or higher (27):
- ARID4B (AT-rich interaction domain 4B)
- ASAP2 (ArfGAP with SH3 domain, ankyrin repeat and PH domain 2)
- CAPN1 (calpain 1)
- CDH3 (cadherin 3)
- CORO1A (coronin 1A)
- DNMT1 (DNA methyltransferase 1)
- HSPH1 (heat shock protein family H (Hsp110) member 1)
- ID4 (inhibitor of DNA binding 4)
- IFI44L (interferon induced protein 44 like)
- IFT74 (intraflagellar transport 74)
- IGF1R (insulin like growth factor 1 receptor)
- IGHM (immunoglobulin heavy constant mu)
- IL16 (interleukin 16)
- IL27RA (interleukin 27 receptor subunit alpha)
- KBTBD2 (kelch repeat and BTB domain containing 2)
- KDM3A (lysine demethylase 3A)
- LILRB3 (leukocyte immunoglobulin like receptor B3)
- MELK (maternal embryonic leucine zipper kinase)
- MPZL1 (myelin protein zero like 1)
- PHC1 (polyhomeotic homolog 1)
- PRR14 (proline rich 14)
- PSMF1 (proteasome inhibitor subunit 1)
- SFRP1 (secreted frizzled related protein 1)
- TALDO1 (transaldolase 1)
- TANC2 (tetratricopeptide repeat, ankyrin repeat and coiled-coil containing 2)
- ZNF821 (zinc finger protein 821)
- ZNF83 (zinc finger protein 83)

Down-regulated or lower (13):
- BMP7 (bone morphogenetic protein 7)
- HCG4 (HLA complex group 4)
- CACNB1 (calcium voltage-gated channel auxiliary subunit beta 1)
- BTF3 (basic transcription factor 3)
- CD33 (CD33 molecule)
- ATXN7L1 (ataxin 7 like 1)
- ARID1A (AT-rich interaction domain 1A)
- CASP2 (caspase 2)
- NOLC1 (nucleolar and coiled-body phosphoprotein 1)
- PHKG2 (phosphorylase kinase catalytic subunit gamma 2)
- ARHGAP25 (Rho GTPase activating protein 25)
- ASPH (aspartate beta-hydroxylase)
- CENPS (centromere protein S)

Gene set: CPC020 HA1E 6H-metaproterenol-10.0
